# CPC018 PHH 24H-n,n-hexamethyleneamiloride-10.0

Organism: Homo sapiens
Source: Enrichr library LINCS L1000 Chem Pert
Set type: genes differentially expressed after treatment with a drug or compound
Resource: https://clue.io/

Up-regulated or higher (78):
- ABHD18 (abhydrolase domain containing 18)
- ADA (adenosine deaminase)
- AFF3 (ALF transcription elongation factor 3)
- AIPL1 (AIP like 1 HSP90 co-chaperone)
- ALPK3 (alpha kinase 3)
- APOC4 (apolipoprotein C4)
- AQP8 (aquaporin 8)
- ARL2BP (ARF like GTPase 2 binding protein)
- ASMT (acetylserotonin O-methyltransferase)
- ATF4 (activating transcription factor 4)
- ATP2B3 (ATPase plasma membrane Ca2+ transporting 3)
- ATP6V0E1 (ATPase H+ transporting V0 subunit e1)
- B9D2 (B9 domain containing 2)
- BANK1 (B cell scaffold protein with ankyrin repeats 1)
- BAX (BCL2 associated X, apoptosis regulator)
- BBS10 (Bardet-Biedl syndrome 10)
- BFAR (bifunctional apoptosis regulator)
- BMP7 (bone morphogenetic protein 7)
- CACTIN (cactin, spliceosome C complex subunit)
- CAMLG (calcium modulating ligand)
- CCNH (cyclin H)
- CHCHD7 (coiled-coil-helix-coiled-coil-helix domain containing 7)
- CXXC1 (CXXC finger protein 1)
- DDB1 (damage specific DNA binding protein 1)
- DHRS9 (dehydrogenase/reductase 9)
- DSC3 (desmocollin 3)
- DTNB (dystrobrevin beta)
- EGOT (eosinophil granule ontogeny transcript)
- EML4 (EMAP like 4)
- EPS8 (EGFR pathway substrate 8, signaling adaptor)
- FCGR2C (Fc gamma receptor IIc (gene/pseudogene))
- FSCN1 (fascin actin-bundling protein 1)
- GADD45A (growth arrest and DNA damage inducible alpha)
- GEMIN4 (gem nuclear organelle associated protein 4)
- GGCX (gamma-glutamyl carboxylase)
- GLP2R (glucagon like peptide 2 receptor)
- HCG4B (HLA complex group 4B)
- HMG20B (high mobility group 20B)
- HNRNPA3 (heterogeneous nuclear ribonucleoprotein A3)
- HNRNPL (heterogeneous nuclear ribonucleoprotein L)
- IGFBP1 (insulin like growth factor binding protein 1)
- IGFBP2 (insulin like growth factor binding protein 2)
- IL18RAP (interleukin 18 receptor accessory protein)
- INTS3 (integrator complex subunit 3)
- ITGB3 (integrin subunit beta 3)
- ITGB5 (integrin subunit beta 5)
- JUN (Jun proto-oncogene, AP-1 transcription factor subunit)
- KHDC4 (KH domain containing 4, pre-mRNA splicing factor)
- KIF20A (kinesin family member 20A)
- L1CAM (L1 cell adhesion molecule)
- L1TD1 (LINE1 type transposase domain containing 1)
- LILRB3 (leukocyte immunoglobulin like receptor B3)
- LIMK2 (LIM domain kinase 2)
- MFSD1 (major facilitator superfamily domain containing 1)
- MIR9-1HG (MIR9-1 host gene)
- MOCS2 (molybdenum cofactor synthesis 2)
- MYL9 (myosin light chain 9)
- NPBWR2 (neuropeptides B and W receptor 2)
- NR2F6 (nuclear receptor subfamily 2 group F member 6)
- NRCAM (neuronal cell adhesion molecule)
- NRTN (neurturin)
- OGFOD3 (2-oxoglutarate and iron dependent oxygenase domain containing 3)
- PCM1 (pericentriolar material 1)
- PHC1 (polyhomeotic homolog 1)
- PMPCA (peptidase, mitochondrial processing subunit alpha)
- PSMD10 (proteasome 26S subunit, non-ATPase 10)
- RAB3GAP2 (RAB3 GTPase activating non-catalytic protein subunit 2)
- RARB (retinoic acid receptor beta)
- RASSF2 (Ras association domain family member 2)
- SPR (sepiapterin reductase)
- ST3GAL6 (ST3 beta-galactoside alpha-2,3-sialyltransferase 6)
- TBC1D9B (TBC1 domain family member 9B)
- TCF3 (transcription factor 3)
- THAP11 (THAP domain containing 11)
- TRAK2 (trafficking kinesin protein 2)
- ULK2 (unc-51 like autophagy activating kinase 2)
- WWC2 (WW and C2 domain containing 2)
- ZNF821 (zinc finger protein 821)

Down-regulated or lower (80):
- AAGAB (alpha and gamma adaptin binding protein)
- AARS1 (alanyl-tRNA synthetase 1)
- ABL1 (ABL proto-oncogene 1, non-receptor tyrosine kinase)
- ADAMTS8 (ADAM metallopeptidase with thrombospondin type 1 motif 8)
- ADRA1A (adrenoceptor alpha 1A)
- ANAPC5 (anaphase promoting complex subunit 5)
- AOAH (acyloxyacyl hydrolase)
- AP3S2 (adaptor related protein complex 3 subunit sigma 2)
- APBB2 (amyloid beta precursor protein binding family B member 2)
- APOBEC3A (apolipoprotein B mRNA editing enzyme catalytic subunit 3A)
- APOBEC3B (apolipoprotein B mRNA editing enzyme catalytic subunit 3B)
- ASB4 (ankyrin repeat and SOCS box containing 4)
- ASMTL (acetylserotonin O-methyltransferase like)
- ASPH (aspartate beta-hydroxylase)
- ASPN (asporin)
- ATP2B1 (ATPase plasma membrane Ca2+ transporting 1)
- ATP6V1F (ATPase H+ transporting V1 subunit F)
- BDH2 (3-hydroxybutyrate dehydrogenase 2)
- BICD2 (BICD cargo adaptor 2)
- BMP1 (bone morphogenetic protein 1)
- C2 (complement C2)
- CACNB2 (calcium voltage-gated channel auxiliary subunit beta 2)
- CAD (carbamoyl-phosphate synthetase 2, aspartate transcarbamylase, and dihydroorotase)
- CAPN9 (calpain 9)
- CD55 (CD55 molecule (Cromer blood group))
- CDC16 (cell division cycle 16)
- CDK5R1 (cyclin dependent kinase 5 regulatory subunit 1)
- CEP104 (centrosomal protein 104)
- CHEK1 (checkpoint kinase 1)
- CILP (cartilage intermediate layer protein)
- CLEC4M (C-type lectin domain family 4 member M)
- CNPPD1 (cyclin Pas1/PHO80 domain containing 1)
- COX7C (cytochrome c oxidase subunit 7C)
- CTSL (cathepsin L)
- CYP1A2 (cytochrome P450 family 1 subfamily A member 2)
- DEFB1 (defensin beta 1)
- DPYSL4 (dihydropyrimidinase like 4)
- DST (dystonin)
- DUSP4 (dual specificity phosphatase 4)
- ELF5 (E74 like ETS transcription factor 5)
- EPB41L1 (erythrocyte membrane protein band 4.1 like 1)
- EPRS1 (glutamyl-prolyl-tRNA synthetase 1)
- EZR (ezrin)
- FAM76A (family with sequence similarity 76 member A)
- FGA (fibrinogen alpha chain)
- FKBP14 (FKBP prolyl isomerase 14)
- FUBP1 (far upstream element binding protein 1)
- FUBP3 (far upstream element binding protein 3)
- GABRA6 (gamma-aminobutyric acid type A receptor subunit alpha6)
- GNPDA1 (glucosamine-6-phosphate deaminase 1)
- HERC2P3 (HERC2 pseudogene 3)
- HTR3A (5-hydroxytryptamine receptor 3A)
- IDS (iduronate 2-sulfatase)
- IL12A (interleukin 12A)
- IL13RA1 (interleukin 13 receptor subunit alpha 1)
- ITGA2B (integrin subunit alpha 2b)
- JADE2 (jade family PHD finger 2)
- KLHL35 (kelch like family member 35)
- LAMP5 (lysosome associated membrane protein 5)
- MAGOHB (mago homolog B, exon junction complex subunit)
- ME2 (malic enzyme 2)
- MRPL15 (mitochondrial ribosomal protein L15)
- NAXD (NAD(P)HX dehydratase)
- NOP14-AS1 (NOP14 antisense RNA 1)
- NOX1 (NADPH oxidase 1)
- NPAS2 (neuronal PAS domain protein 2)
- NPM1 (nucleophosmin 1)
- NUBP2 (NUBP iron-sulfur cluster assembly factor 2, cytosolic)
- PEX5 (peroxisomal biogenesis factor 5)
- POLB (DNA polymerase beta)
- PRDX6 (peroxiredoxin 6)
- RB1 (RB transcriptional corepressor 1)
- SMC3 (structural maintenance of chromosomes 3)
- TADA3 (transcriptional adaptor 3)
- TAF6 (TATA-box binding protein associated factor 6)
- TALDO1 (transaldolase 1)
- TANC2 (tetratricopeptide repeat, ankyrin repeat and coiled-coil containing 2)
- TNFAIP8 (TNF alpha induced protein 8)
- TP53BP2 (tumor protein p53 binding protein 2)
- XPNPEP1 (X-prolyl aminopeptidase 1)
